# CPC006 MCF7 6H-quinacrine dihydrochloride dihydrate-10.0

Organism: Homo sapiens
Source: Enrichr library LINCS L1000 Chem Pert
Set type: genes differentially expressed after treatment with a drug or compound
Resource: https://clue.io/

Up-regulated or higher (121):
ACOX3, ADCK2, ADCY9, ALG8, APOBEC3A, APOC4, APOD, ARHGAP32, ARHGAP33, ASAP3, ASGR2, ASH1L, ATN1, ATP6V0A1, ATP8B2, ATRAID, ATXN1, ATXN10, BRCA2, C11orf71, C2CD2L, CAPN10, CCDC30, CD40, CD84,
CEP72, CIAO3, CLEC7A, CLU, CNOT8, COG5, COL2A1, COLEC12, COLGALT2, COMMD8, CPNE6, CTRB2, CYBB, CYP1A2, DDB2, DOCK9, ECH1, ECPAS, EGLN1, EIF5A, ENDOU, ERCC5, ETNK1, ETV2, GPER1,
GUSBP11, GYG2, HBB, HERC6, HIC2, HINT1, HNRNPA3, ID4, IDH3G, IER3, IFNA14, IFT122, IFT74, IGFALS, IL16, IL1R1, IQGAP1, ITGA4, ITIH4, ITPR1, JPT2, KCNJ16, KCNMA1, KDM4A, KIAA0319L,
KLHL27, KRT85, LAMA2, LBP, MAPKBP1, MARF1, MAT2A, MEAK7, MFNG, MIA2, MIF, MPP3, NPR1, NPR2, NPTN, NR2E3, NR3C1, NR3C2, NR4A2, NRL, NRSN2, NRXN2, OGFOD2, PLXNB2, PPP2R5D,
PRAMEF11, PRAMEF12, PRCP, PRDM4, PROM1, PRPF18, PSG3, PTMA, RAB3GAP2, RAD50, RIPOR1, SH3BP5, TAF1A, TBC1D1, TBC1D9B, THAP12, TMPRSS11D, WASHC4, WASHC5, ZNF329, ZNF430

Down-regulated or lower (126):
ALDH9A1, COL9A2, AAGAB, CTSD, H1-6, FDFT1, LIPA, CASKIN2, NNT, IGHM, HINT1, USP14, DSP, COL6A1, DDX27, DYRK1B, ZNF586, KIF14, CENPM, SMNDC1, VAV3, ATG9A, MNAT1, CD3G, EXTL3,
CREBBP, HEG1, GPR161, CEP97, RAC2, PUM2, TMCO1, SESN1, JUN, ACADL, ADA2, ALDOC, CD81, CRISP3, CELA2B, HFE, SPAG7, RFC2, HLA-DMA, BBX, ACAA1, CALM1, HSP90AB1, SQOR, CACNA2D1,
CCHCR1, KXD1, EP300, GNPDA1, GRAMD1C, ABCD2, DICER1, ATXN7L1, USP6NL, ARIH2, HLF, ELF5, CHTOP, BTBD8, FBRS, TMEM97, CDC42EP2, SLC19A4P, BABAM2, DUSP3, NTRK2, PSMD2, LSM14A, COPB2, CLEC1B,
BRD3OS, DCAF6, GORASP2, IPO13, ASMT, CNIH1, CHRNA5, ELK4, ARID5B, HSPH1, CLN3, EML4, GNPAT, HAND2, STAT5B, CDK9, ATP2A3, CD4, DPYSL3, LYN, EYA2, ADCY2, NRAS, HS3ST1, NUSAP1,
CROCC, NPC1, STUB1, ANKRD12, GPR37L1, FBXO11, C3, ERGIC3, TRAPPC6A, COL11A2, FUT3, HLTF, ATP2C1, LINC01565, ARID3B, ADH5, EGFR, ALDOB, EML3, DUS4L, CENPC, HOXD10, INHBA, CHM, DIP2C,
PLSCR3
